# Activity-Dependent Changes Human Neurons GSE78688 1

Organism: Mus musculus
Source: Enrichr library RNAseq Automatic GEO Signatures Mouse
Set type: genes differentially expressed between conditions of a GEO RNA-seq study

Up-regulated or higher (250):
2310061I04Rik, Abcd3, Ablim3, AC245272.1, Actl6b, Ahcyl, AI413582, Ak5, Anapc11, Arhgap33, Arhgef2, Arhgef7, Arl8a, Arrb2, Arsb, Atat1, Atp1b2, Atp5f1e, Atp5if1, Atp5me, Atp5mj, Atp5po, Atp6v0e2, BC002163, Bcat1,
Brox, Bscl2, Bsdc1, Cacnb1, Cacng7, Camk2n2, Castor2, Ccdc82, Cdr1, Celf3, Chd3, Chkb, Ciao2b, Ckap2l, Clstn1, Cntfr, Copa, Copg1, Cox5b, Cox6c, Cox8a, Coxfa4, Cpe, Cplx1, Creb5,
Csnk2b, Ctnnb1, Ctxn1, Dbn1, Dctn5, Deaf1, Dhrsx, Disp1, Dnajb5, Dnajc7, Dpp6, Dym, Dynlt1b, Edc4, Eps15l1, Erdr1x, Ergic1, Eya3, Faim2, Fam177a2, Fxyd7, Gaa, Gga3, Gm10175, Gm10193,
Gm10243, Gm10288, Gm12696, Gm13237, Gm13341, Gm13736, Gm14150, Gm15427, Gm20431, Gm20775, Gm28036, Gm28635, Gm28661, Gm29216, Gm43442, Gm4374, Gm5776, Gm6133, Gm6158, Gm7536, Gm8355, Gm8797, Gm9790, Gm9843, Gng3,
Gorasp2, Gpat4, Grina, Gstp2, Gtf3c2, H4c12, H4c17, Hcfc1r1, Hid1, Higd2a, Hmgcs1, Hnrnpul1, Idh3g, Igsf21, Iqschfp, Itfg1, Bri3, Jmjd8, Jrkl, Ldlrad3, Letmd1, Map1lc3b, Marchf4, Marcksl1, Max,
Mia3, Micos13, Morn2, Mpped1, Mrpl52, mt-Atp6, mt-Co1, mt-Co3, mt-Cytb, mt-Nd1, mt-Nd2, mt-Nd3, mt-Nd4, mt-Nd4l, mt-Nd5, mt-Nd6, Mt3, Mta2, Mtrnr2l7, Mtss1, Ndrg2, Ndufa12, Ndufa5, Ndufv3, Nedd4,
Nim1k, Nisch, Noc2l, Nop10, Npy, Nsf, Odf2, Otud5, Oxa1l, Pcbp3, Pcp4, Pcsk1n, Pdgfa, Pdzd11, Pgls, Pkig, Pld3, Pou3f3, Ppp1r9b, Ppp2r3d, Praf2, Cap1, Ptpa, R3hdm4, Rab11b,
Rab43, Rbfox3, Rfng, Rnaset2b, Rogdi, Rpl23a-ps3, Rpl28, Rpl28-ps1, Rpl31, Rpl34, Rpl35a-ps2, Rpl35a-ps3, Rpl35a-ps4, Rpl35a-ps6, Rpl35rt, Rpl36a-ps2, Rpl36a-ps3, Rpl37a, Rpl37rt, Rpl39, Rprd2, Rps18, Rps23-ps1, Rps25-ps1, Rps28,
Rps29, Rps7-ps3, Rpsa-ps10, Rtl8a, Rtn1, Samd11, Samm50, Scap, Sdf4, Sec16a, Sec23b, Selenow, Septin9, Shank3, Slc11a2, Slc39a6, Smap2, Sncb, Spry3, Srcap, Ssbp4, St3gal4, Stk16, Stmn1, Taf1a,
Taf9, Tfe3, Tlcd3b, Tmem145, Tmem258, Tmem259, Tmem63b, Tmsb10, Tomm6, Trappc1, Trim8, Trnau1ap, Tuba4a, Ube2d2a, Ube2n-ps1, Uba52, Uqcr11, Uqcrq, Usp10, Usp50, Vamp7, Wbp2, Zbtb18, Zc3h7b, Zmiz2

Down-regulated or lower (250):
1700024J04Rik, 1700029F12Rik, 2210017I01Rik, 2610024D14Rik, A830082N09Rik, Acsbg3, Acss1, Actn2, Agpat5, Akap11, Ankle2, AW822252, Bin2, Bmp5, Brwd1, Btnl10, C77370, Cacna2d4, Cadps, Cbx3-ps6, Ccdc50-ps, Ccdc63, Cd247, Cd300lg, Cdh3,
Ceacam18, Cenpb, Ces1f, Cggbp1, Chmp3, Chpt1, Cplane1, Ctcfl, Ctrc, D7Ertd443e, Dync2h1, Elapor2, Epha5, Ermn, Esp6, Extl1, Fam13b, Fat4, G530012D18Rik, Gcm1, Gipc2, Glud1, Gm10076, Gm10123, Gm10134,
GM10203, GM10217, Gm10295, GM10974, Gm10985, GM11027, Gm11245, Gm11653, Gm11935, Gm12102, Gm12168, Gm12191, Gm12653, Gm12792, Gm12882, Gm12895, Gm13423, Gm13552, Gm14288, Gm14469, Gm14667, Gm15042, Gm15076, Gm15515, Gm15613,
GM15662, Gm15670, Gm15681, Gm15828, Gm15971, Gm16420, GM17305, GM17374, GM17420, GM17571, GM17604, Gm18367, Gm18501, Gm18529, Gm18775, Gm19114, Gm19203, Gm19427, Gm20438, Gm20491, GM21798, GM21830, GM21961, Gm2735, Gm28439,
Gm28465, Gm29013, Gm29516, Gm29657, Gm3086, Gm3194, Gm3383, Gm35736, Gm37918, Gm4034, Gm42584, Gm43089, Gm43596, Gm43941, Gm43962, Gm43967, Gm44041, Gm44060, Gm44487, Gm44853, Gm44922, Gm4791, Gm4956, Gm5537, Gm5742,
Gm6565, Gm7336, Gm7468, Gm8050, Gm8506, Gm9385, Grip2, Grm3, Gstt3, Gtf3c3, H2-M2, H2ac11, H2ac21, H2ac8, H2bc24, H3c7, H4c18, H4c8, Hal, Htatsf1, Ifi44, Igbp1b, Il18r1, Il4, Inhba,
Kcnq1, Klhl32, Klhl9, Krt26, L2hgdh, Lrrc17, Lrrc47, Lsm7, Ly6g6c, Macf1, Magee1, Map3k7, Mfap1b, Mgmt, Mindy2, Mmp16, Mobp, Mrgpre, Mrpl23-ps1, Mrpl33, Ms4a6b, Msantd4, Myl3, Naa30, Ncapd2,
Ndufb4c, Npffr1, Nudt10, Oga, Olr1, Or6c220-ps1, Otulin, Paqr9, Pecam1, Phf14, Pkd2l2, Plcl2, Pou1f1, Prop1, Prr15, Prss22, Prss30, Psmc1, Purg, Rab11b-ps2, Rbm12b2, Relch, Rnf141, RP23-145I16.3, RP23-402O17.1,
RP23-79K4.4, RP24-156K15.2, RP24-235C16.2, RP24-502D8.3, Rpl31-ps8, Rps14, Rps16-ps2, Rps25, Rpsa-ps12, Rpsa-ps4, Saa4, Sacs, Scd3, Sdccag8, Serpine1, Set, Slc36a4, Slc39a8, Slc9b2, Slco1a8, Smim33, Snx25, Stoml3, Tbata, Tbx4,
Tenm1, Thg1l, Thsd7a, Tlr1, Tmem154, Tmem229a, Tmem252, Tmem267, Tmem45a2, Tmod2, Tnfrsf13c, Tnnt1, Tomm70a, Trim50, Uba52rt, Ubb-ps, Ufm1, Ugt3a1, Uncx, Utp3, Vmn1r-ps135, Zcchc17, Zfp704, Zfp92, Znrf2

Study: GSE78688
